Organism: Homo sapiens
Source: CM4AI KOLF21J CRISPRi Gene Perturbation Atlas, Harmonizome

Up-regulated genes (231):
MAPK8IP2 PLB1 GTF2IRD1 WFDC13 UGT2B4 KIDINS220 TF KLHL1 OR2L2 ERICH6B FGL2 AWAT1 NMUR2 LYVE1 TBC1D21 CLVS2 RAB5B CA1 GRIN3B EAF1 GP5 CLEC4D NPIPA8 PRM1 MISP
KLK12 CCL25 YOD1 SYTL3 TET3 FRG2C ABCB1 OR6B3 KIAA0753 DDAH2 GJB3 CLDN9 CITED1 SCN2B GJB6 UPB1 MDFIC2 ZNF705D TAS2R10 ATG9B LENEP MARVELD1 ULBP1 HTR1B RAG1
EPB41L4A NOG RYR2 ZNF652 OR4D9 PPP1R27 POP4 SHCBP1L FAM13B GTSE1 GH2 GATA4 C1orf105 BRICD5 SCN10A MS4A15 ARHGDIB ARMCX5-GPRASP2 LST1 ZIM2 LTB4R2 RAB7B SLC26A1 IDUA MR1
PON1 ASIC4 TRIM7 USP4 ODF2 RRP12 PVALEF PXT1 GNLY ASB4 H4C12 NOTCH2NLB C19orf73 OR6J1 AARS1 SYCP2 ABCA8 C17orf107 TPBGL POU6F1 TMEM176B ZC3H13 PCDHGA7 PEBP1 KNG1
DMTN GPR37L1 SEPTIN7 ACP6 PHACTR3 UTS2 RNF222 CATIP NR1I3 OR56B2 MRPL55 TNFRSF13B ADCY10 FZD9 MAGEA12 CHMP7 WDR87 GRP BUD31 AKR1B15 CBLIF CLPS COL27A1 ESR1 VIT
ACKR3 P2RY13 COX4I2 SGCA GJA3 PADI1 SLC2A11 ACKR1 PLGLB2 SKIC3 PER3 CES4A CCR3 SLC13A5 BANP LMNB1 ACTL7A CAPN14 ALDH3B1 PRG2 WDR31 CFAP99 TMEM215 AP3S2 SLC6A13
ZNF622 TBPL2 PDLIM2 SCGB3A1 RARS2 PCBD1 ZNF132 CD300LG STEAP4 HTR3C MEIKIN ATP6V0A4 OR10AG1 C3orf85 EDAR LRRC15 SLC4A5 GJC2 GAD2 MAP3K7 SLC22A16 ZNF593OS RELB PLA2G2F THSD8
OR8A1 C19orf67 FMO4 CRYGN CDS1 MS4A10 OR1M1 WNT16 WNT10B SOAT2 TRPV3 CSRNP2 LY86 GLOD5 RBM8A RXRB SLC46A1 GBP3 CLCN1 SPMAP2 AJM1 CCL24 CTRC REN PLEK
DRC7 AGBL4 LBHD2 FNDC8 COMP KRTAP5-10 GMNC TRPV5 CSTA PCDHB11 XKR3 ECSIT FCMR LCLAT1 MDFI FUNDC2 FBXW5 OR51I2 KCNK9 TPRX1 CIMIP3 ANXA1 FASTKD1 GFI1B VPS13C
ZNF70 ZNHIT6 PROP1 DUSP29 UTP18 OR6C4

Silenced gene: GGA3
